# AA-62-HP31_10uM

Organism: Homo sapiens
Source: Harmonizome dataset NIBR DRUG-seq U2OS MoA Box Gene Expression Profiles
Set type: drug perturbation
Association: gene-drug perturbation associations by differential expression of gene following drug perturbation
Measurement: gene expression by RNA-seq

Dose=10uM, Sapanisertib, FRAP1) Inhibitors;Phosphatidylinositol 3-Kinase delta (PI3Kdelta) Inhibitors;Mammalian Target of Rapamycin (mTOR;Phosphatidylinositol 3-Kinase gamma (PI3Kgamma) Inhibitors;Phosphatidylinositol 3-Kinase alpha (PI3Kalpha) Inhibitors targeting MTOR, PIK3CA, PIK3CD, PIK3CG (Novartis, 45375953)

Increased expression (483):
CTSB, NNMT, MT2A, VIM, NPC2, MT1E, RPL19, CD63, RPL37, RPS9, C19orf33, EIF1, RPL28, KISS1, MRPL13, GPX4, RACK1, SELENOM, TIMP1, ITM2C, RPL13A, RPL18, IL18, RSL24D1, RPL3,
GRN, ATP5MC2, RPL18A, RPL38, UBC, NOP53, SFTPA2, FAU, RPS27, RPL15, RPL36, EEF1D, PFDN5, RPS5, SELENOP, UXT, PRDX5, SQSTM1, RPL7A, UBA52, RPS11, MZT2A, RPL23, TXNIP, TRIP6,
GLRX, RPL11, RPL35, SERF2, RPL8, ETHE1, BLOC1S1, RPS15, RPL4, APEX1, RPS10, HEXA, KRT18, ERGIC3, GRINA, GABARAP, RPLP1, TMEM256, RPL31, RPLP2, RENBP, RPL32, ZNF581, IMPDH2, RPS8,
CATSPER1, C12orf57, WDR45, CTSL, CITED2, EIF3K, MGST3, RFNG, COX6B1, HDAC5, BLVRB, FTL, ATRAID, ITGB5, RPL41, DDTL, RPS18, ATF4, POLR1D, RPL10A, MZT2B, RPS3, SAT2, RNF181, RPS17,
GSTO1, UBALD2, SSR4, PSMB4, CSNK2B, ABHD14B, CST3, RPS21, NT5C, RPL12, FST, RPL27A, CASP4, HLA-E, URGCP-MRPS24, RPL29, MS4A15, GOLT1A, COX5B, EIF3D, MFAP5, TMBIM6, PLCD3, VPS28, IGFBP7,
AKR1A1, VAT1, RPS4X, POLD4, RPS2, LRP10, PDZK1IP1, CEBPD, ALKBH7, NBEAL1, MDK, ABTB1, RPS25, COX6A1, PQBP1, CIRBP, BEX2, NENF, HMGA1, SLC2A3, NUPR1, DMKN, RNASEK, CREBRF, RPL5,
PPP1R18, POLL, RPS16, EIF3L, RPS24, LETMD1, NPDC1, RPL26, IFITM3, S100A6, PSMB8, PHB2, PCSK4, NATD1, TOM1, SMIM29, RPS28, ECI1, VEGFB, OTOA, YIPF3, GADD45B, DCDC2C, RPL35A, DPM3,
COMTD1, MYL4, TMEM258, HSD17B14, SAA2, RPL9, C8orf82, MYL12B, RGL2, EIF3H, RBMS2, TGFB1I1, RPS26, ZNF114, RPL30, UBXN6, RPS6, C1S, CTSA, TRMT112, UROD, GMFG, ATP6V1F, CHURC1-FNTB, NOB1,
NMRK1, FTH1, CARHSP1, NDRG1, UBXN1, RRAS, AIG1, ARRDC1, NDUFB11, PHC2, APH1A, RGCC, CTSF, RPSA, GABARAPL1, EVA1A, TMEM176A, SNRPD2, OBSL1, RPL37A, ING4, SPSB3, TMEM176B, RPL36A-HNRNPH2, C6orf15,
PPP1R15A, SERPING1, PKD1L2, RPS23, LGR5, CCDC142, FCGRT, MYL12A, SELENOH, KDSR, CD44, COX4I1, CSTB, EEF1A1, GAL3ST1, TUBA3E, GSTZ1, RPL27, NME3, CDT1, FBXL15, SLC3A2, WBP2, ACD, CD22,
IFI30, CBX7, CLEC1B, YPEL3, CUTA, FUOM, TMEM45A, SLC41A3, TRAPPC6A, MRC2, CACNA2D4, AURKAIP1, ARHGEF1, SLC27A1, PSMB7, MPG, TMEM101, TRAPPC2L, RPP21, HTRA1, C11orf71, AGTRAP, NOXA1, WDR54, VGF,
CDKN1C, HAGHL, SELENOW, TMEM59, GALE, LRRC75A, DLGAP4, TIMP2, CYTH2, CIRSR, EGFL7, LGALS3, GAS6, HLA-A, RPP25L, MMP9, NUDT22, ZNF90, DPP7, RBCK1, PCBP2, HS1BP3, SLC25A6, SPATA12, CHPF,
ACRBP, RPS19, AGO4, YDJC, TMEM220, SUMF2, ATP5F1C, ARHGEF28, DDOST, CAV1, CCNI, ERP29, DDIT3, SHC2, ABHD4, GET3, FKBP2, VSTM1, REEP5, OPTN, CPNE1, KLF15, TNFRSF12A, CLN6, SCG5,
TMSB10, PDE5A, TSHZ2, TSC22D4, RPL36AL, RPL22, TRPT1, RPL7, SMOX, CCL3, HCFC1R1, NDUFB4, TCEA2, MYC, YPEL2, SMIM1, GPR176, RPS7, NFATC4, STARD3, NEURL2, EIF3M, LBX2, FAM167B, BAG1,
KRT17, ACTN2, CYS1, SMDT1, TMEM219, OSER1, SCAND1, COX7A2L, LRRC41, LIN37, MFGE8, HBP1, FMC1-LUC7L2, TP53I3, TMBIM1, SLC43A1, RPS3A, ABHD14A-ACY1, RPS13, SPNS1, MXI1, SSR2, AMDHD2, AVPI1, IFI27L2,
COX14, ZFAND2A, TBCK, LEPROT, RPL34, GPNMB, LAMP2, SIRT2, NAGLU, GNPDA1, RORA, WDR13, RPL14, APLF, GPATCH3, RNF114, CCNDBP1, PPP1R35, RETREG2, PRSS2, DALRD3, FES, DRC4, TMEM120A, PABPC4,
MAGED2, NOSIP, CLEC11A, CTDSP1, RPS14, CTDSP2, IFITM2, AUP1, PTPN18, ANTXR1, GHDC, IP6K2, MT1H, ZNRD2, SOD2, MYL6B, CD55, FN1, HRK, MICOS13, BBC3, PHF24, PSMD4, PMM1, SLC25A3,
CCL3L1, CTSD, MXD4, DLL3, CIAO2B, MAF, CMTM3, TNFRSF11B, RPL17-C18orf32, LHX5, MIF4GD, SLC17A5, TMEM205, RXRB, ANG, RRAGD, GPSM3, GDF15, TMEM86A, RBMX, TMEM147, SMAGP, MYO7A, ACTG1, IL4I1,
TNFAIP3, ETNK2, FAM86B2, BCAM, FOXO1, PARP14, MAFF, HSP90AB1, PPIB, NFKBIL1, MOSPD3, ZDHHC24, BCAS3, MIMS2, VASN, ITGA3, AGPAT2, RNF220, ACTR1B, SUPT4H1, DHRS3, C11orf68, FBXO32, BOLA1, ZKSCAN8,
EDN1, NLE1, SH3BP5L, PCSK1N, SLC25A5, PGPEP1, NSMF, TSTD1

Decreased expression (564):
JPT1, HNRNPAB, REXO2, SCD, COTL1, DHRS2, PRDX1, VPS72, NDUFAF8, RRM2, TFDP1, MTHFD2, TPI1, PSMD2, KRT81, DDIT4, HSPA1A, TUBA1B, DNAJA1, EDN2, TUBB4B, SDF2L1, HNRNPA2B1, THY1, PGK1,
DTYMK, CCNE1, SRSF2, BIRC5, FEN1, PDLIM1, SRMS, DHCR7, GPATCH4, CSE1L, CYCS, SDC1, CRABP2, SRSF7, ENO1, CDC6, ATOX1, POLR3K, DEF8, CENPM, TUBG1, HNRNPD, CHAC1, POLR2E, TMSB4X,
NDUFS6, MAP7D1, FSCN1, HSPB1, RBM14-RBM4, PGP, LOC112694756, KRT75, PTMA, FADS2, NME1, USP5, XRCC6, MYBL2, MYL6, TPM1, CCT7, HMGCS1, ATP5MC1, MTCH1, FASN, MCM3, KRT10, NOP56, EIF5AL1,
DNAJC5, FKBP4, POP7, RANBP1, NUDC, PKM, GPC1, MARCKSL1, CTPS1, MICOS10, DNAJB1, STMN1, CRELD2, ERH, TK1, TXNL4A, CALB2, SLC25A21, IRAK1, COL1A1, EIF2S1, TIMM8B, SRSF9, DNAJC9, E2F1,
POTEF, TFRC, ELAVL1, MAGEA3, SIVA1, S100A10, GLS2, CYB5A, DYNLL1, MSMO1, LSM7, SUMO2, RAN, DHCR24, NUDT15, YWHAQ, AKIRIN1, PDZD2, AP2S1, MPRIP, PRPF19, TUBA3C, UQCRQ, CAVIN1, NT5DC2,
VCP, RAB5IF, AP1M2, EDARADD, ITGAE, STIP1, MLF2, AKR1B1, TOMM5, BMS1, CCDC167, PFN1, RBM3, SLC7A5, SNRNP25, SERPINH1, SNRPG, SAFB, KRT80, CDC45, UBE2C, APLP1, AP2M1, LMNA, MELK,
SEPHS1, SPARC, AK1, PHGDH, PYCR1, EIF3B, PHLDA2, YBX1, CNN3, MRPL14, DNMT1, GINS2, ILF2, UQCC2, USP39, OAZ1, TMED9, SLC39A14, YWHAH, PSMD8, SRRT, MRPL20, LDHA, PPP4C, RRP36,
PRELID1, GLRX5, ORC6, ZWINT, C1orf122, MRPS7, TIMM23, TCF19, LRRC59, TBCD, CALM1, UBL4A, PSME3, ADRM1, HDGF, NAA38, HSP90AA1, PSMD3, ATP5F1E, PSMD1, EBNA1BP2, FDFT1, POLR2L, NOLC1, CRYAB,
HBEGF, ARPC2, PDXK, CALR, CAPZA1, TYMS, EIF4A3, PCNA, YWHAG, GTF2A2, BOP1, CENPX, SOAT2, TOMM40, CCT5, PSMG3, SREBF1, ANXA2, ACOT7, SNRPB, RAP2B, TACC3, UQCR10, TIMP3, CBX2,
TUBB6, PUS1, SNRNP70, MRFAP1, MAGED1, SNRPC, CAPN2, ESCO2, EXTL3, RNF187, SSRP1, PRDX3, PPIL1, PSMC5, USB1, MICALL2, CALM2, ANAPC7, PSPH, MCRS1, SLC25A10, EEF1A2, ARF3, KRTAP2-3, LINC02762,
PPID, CNN1, ANAPC15, EIF4EBP1, TUBB2A, CCND3, NTHL1, PRKDC, TEDC2, KCNJ3, BAG2, PGAM5, XPO6, ATP5PF, JPT2, FTSJ3, ATP1B1, CKAP4, GSTM4, CA12, NCAPD3, CCT2, POLD2, ECHS1, FANCD2,
TRA2B, UBE2T, PSMC3, SRFBP1, TGFBI, CPA4, SNX5, EHD4, MCM7, BUD31, PUF60, LONP1, CBX1, MAGEA6, HMOX2, CCND1, KIF2C, MAPK1IP1L, LMNB2, BYSL, LRRC57, RUVBL1, UBE2V2, C11orf24, S100A2,
RDH11, RANGAP1, ICMT, CYB5B, SURF4, TRIP13, MAGEA12, KIF4A, MPZL1, PDIA6, AP1B1, FUS, TEDC1, CNOT9, ALYREF, PCMT1, LRR1, RNPS1, CSTF3, CLSPN, TSEN15, GPT2, HRCT1, CDCA2, SMARCA4,
XPO1, DDX3X, PLIN4, RBM12, DYNLL2, ANP32E, AAGAB, CDKN3, ACTR5, MYCBP, NAP1L4, NPPB, ACKR3, MCM6, TAF13, PFDN1, ALDH3A2, HMBS, SH3BGRL3, DNAJC8, PLEKHG3, LUC7L, SEPTIN11, MRPS34, PFKP,
RAB7B, EIF4G2, HSD17B10, COPS9, GINS1, DDB2, MCAM, UQCC3, PSMB5, CDC42, MTLN, NEDD8, PSME4, POLR2J3, CSRP1, LSM4, DPH3, PPP2R2A, CDCA4, ERG28, SNRPA1, NHP2, WDR77, MRPL30, NF2,
LTV1, TMX1, IMPDH1, LSM1, COMMD2, SLC39A3, HSPBP1, SLBP, EI24, GMFB, HYOU1, CDK2AP1, ROMO1, FOXD1, TRIM16, RAD51C, ASRGL1, DHX15, CDK1, MCM5, TMEM14A, TOP2A, FSTL1, CREB3L1, GPS1,
SMIM12, MYEOV, GLIPR2, SEMA7A, MRPL33, SAC3D1, NOL12, MPP2, MORF4L1, TIMM17A, TTC1, CCT6A, IDH1, CKLF, NUP62, ATP5F1B, ARHGEF39, SUPT16H, COX8A, ACLY, MUSK, SFPQ, DCBLD1, TMEM184B, SEC13,
MAB21L4, DPP3, SLC27A4, YKT6, MAPRE1, HES6, NDUFB2, CENPW, AEN, DCTPP1, PARK7, EIF2S2, SPA17, SLC25A32, KDELR2, HAUS8, PCSK7, SRSF10, TARDBP, KDM1A, SOCS4, RPN1, XPO5, HSPA5, MRPL18,
NEFL, SPATA33, TUBB2B, CDPF1, RBMS1, TXNDC9, ROGDI, CRIP2, TOR3A, ATAD3B, ATP6V0C, HCFC1, CHAF1A, EXOSC2, PPIF, SREBF2, NUP93, MBOAT7, PSMA4, MAGEA4, HSPE1, GRB2, CKS2, HNRNPM, FHOD1,
UGP2, MRPL41, SRP9, PER3, SQLE, EIF4G1, SHMT1, AHSA1, YWHAE, MAPKAPK2, DCBLD2, UBE2N, TAGLN2, TMEM97, DR1, RFC2, DHX38, FANCA, GRWD1, CEP78, ATG101, MOB1A, IKBKG, PRPF4, SRPRB,
MCM4, MCM10, PSAT1, SRSF1, CDC20, CNDP2, KPNB1, YWHAZ, LZTS1, USP1, G3BP1, PACSIN3, FAM168B, NUDT16L1, ARL3, LRRC20, RRP1B, C12orf75, TMEM167A, AURKA, TUSC2, IDI1, SRSF3, PMPCA, ARPC5L,
MRPL12, CDC123, SZRD1, REEP2, FHL2, PGRMC1, AP1S3, DKC1, SND1, TXNDC5, HNRNPR, SC5D, ADGRG1, THOP1, GNB4, NDUFA9, MB21D2, UBE2F, PTP4A2, URB2, SH3D19, MRGBP, GSK3B, PSMA1, HMGN3,
PARP1, TLN1, S100A11, TMEM14B, DDX56, ADAMTS15, RBPMS2, DNAJC25-GNG10, DBNL, QDPR, HRAS, DGCR8, MAGEA1, DBN1

Link: https://pubchem.ncbi.nlm.nih.gov/compound/45375953
